Organism: Homo sapiens
Source: Harmonizome dataset Tahoe Therapeutics Tahoe 100M Perturbation Atlas
Set type: drug perturbation
Association: gene-drug perturbation associations by differential expression of gene following drug perturbation
Measurement: gene expression by RNA-seq

Increased expression (100):
RAD51B, ZNF608, NEBL, ADGRG6, GBE1, TENM3, NPAS3, NFIA, DST, NR5A2, UBR5, SLIT2, ERBB4, KMT2C, RPL3, TOX, FMNL2, EEF2, ATP11A, ZNF638, YEATS2, NUP58, SMYD3, EFNA5, LRBA,
SOX5, ERO1A, AKT3, GNPDA1, VCL, SLF1, PHF21A, GJA1, USP9X, PIAS2, NGLY1, XKR6, ARFGEF3, P4HA1, RERE, GYS1, STT3B, CTNNA2, ARB2A, GSK3B, TOP2B, ILF3, KIAA1958, COL5A2, HNRNPU,
ALDH7A1, HNRNPR, OSBPL10, RAPGEF2, ANKRD36, EEF1A1, EP300, DYRK1A, TTC28, DDX3X, LCOR, DHFR, KDM3A, PGK1, NUMA1, UBE3C, ARID1B, DHX15, NCKAP1, HSPA8, PCNX1, ADAM10, CACNB4, GRID2, ZNF544,
CABIN1, DYNC1H1, SMAD2, ATG10, AGTPBP1, HACE1, CAMTA1, HELZ, ZZZ3, PTCH1, KLC1, EXOC6B, ZFAND3, AK2, SRSF1, EWSR1, DENND5A, BAZ2B, DENND1A, SBF2, ATRN, TPD52, AFDN, VPS13C, PRELID2

Decreased expression (100):
- HSP90AA1 (heat shock protein 90 alpha family class A member 1)
- RPS6 (ribosomal protein S6)
- PTMA (prothymosin alpha)
- GAPDH (glyceraldehyde-3-phosphate dehydrogenase)
- RPLP1 (ribosomal protein lateral stalk subunit P1)
- RPS8 (ribosomal protein S8)
- TMSB10 (thymosin beta 10)
- PABPC1 (poly(A) binding protein cytoplasmic 1)
- HSP90B1 (heat shock protein 90 beta family member 1)
- RPL11 (ribosomal protein L11)
- RPS21 (ribosomal protein S21)
- RPL26 (ribosomal protein L26)
- VIM (vimentin)
- ACTG1 (actin gamma 1)
- RPL35A (ribosomal protein L35a)
- RPL34 (ribosomal protein L34)
- RPL19 (ribosomal protein L19)
- RPS19 (ribosomal protein S19)
- RPL37A (ribosomal protein L37a)
- HSPD1 (heat shock protein family D (Hsp60) member 1)
- RPL5 (ribosomal protein L5)
- HSP90AB1 (heat shock protein 90 alpha family class B member 1)
- RPL31 (ribosomal protein L31)
- RPS12 (ribosomal protein S12)
- RPL23 (ribosomal protein L23)
- RPS24 (ribosomal protein S24)
- RPLP2 (ribosomal protein lateral stalk subunit P2)
- RPS29 (ribosomal protein S29)
- RPL9 (ribosomal protein L9)
- RPL12 (ribosomal protein L12)
- TPT1 (tumor protein, translationally-controlled 1)
- RPS3 (ribosomal protein S3)
- IFI6 (interferon alpha inducible protein 6)
- RPL17-C18orf32 (RPL17-C18orf32 readthrough)
- NAP1L1 (nucleosome assembly protein 1 like 1)
- GNAS (GNAS complex locus)
- HMGB1 (high mobility group box 1)
- RPL28 (ribosomal protein L28)
- RPS25 (ribosomal protein S25)
- RPLP0 (ribosomal protein lateral stalk subunit P0)
- RPS14 (ribosomal protein S14)
- TOP2A (DNA topoisomerase II alpha)
- RPS16 (ribosomal protein S16)
- RPS17 (ribosomal protein S17)
- PFN1 (profilin 1)
- RPS15 (ribosomal protein S15)
- FTL (ferritin light chain)
- RPL36 (ribosomal protein L36)
- HSPA5 (heat shock protein family A (Hsp70) member 5)
- CENPF (centromere protein F)
- PSMA7 (proteasome 20S subunit alpha 7)
- EIF5B (eukaryotic translation initiation factor 5B)
- SERBP1 (SERPINE1 mRNA binding protein 1)
- B2M (beta-2-microglobulin)
- NR2F1 (nuclear receptor subfamily 2 group F member 1)
- RPS5 (ribosomal protein S5)
- MT2A (metallothionein 2A)
- RPS27A (ribosomal protein S27a)
- RPL35 (ribosomal protein L35)
- S100A9 (S100 calcium binding protein A9)
- RPS10 (ribosomal protein S10)
- YWHAB (tyrosine 3-monooxygenase/tryptophan 5-monooxygenase activation protein beta)
- NOP58 (NOP58 ribonucleoprotein)
- WSB1 (WD repeat and SOCS box containing 1)
- RPL38 (ribosomal protein L38)
- KPNB1 (karyopherin subunit beta 1)
- RPL8 (ribosomal protein L8)
- RPS27 (ribosomal protein S27)
- SRSF11 (serine and arginine rich splicing factor 11)
- TAF1D (TATA-box binding protein associated factor, RNA polymerase I subunit D)
- RPS28 (ribosomal protein S28)
- RPS13 (ribosomal protein S13)
- RPL27 (ribosomal protein L27)
- RPS11 (ribosomal protein S11)
- RPS23 (ribosomal protein S23)
- RPS20 (ribosomal protein S20)
- SOX4 (SRY-box transcription factor 4)
- VDAC1 (voltage dependent anion channel 1)
- RPL27A (ribosomal protein L27a)
- HMGA1 (high mobility group AT-hook 1)
- PABPN1 (poly(A) binding protein nuclear 1)
- EGR1 (early growth response 1)
- FN1 (fibronectin 1)
- RPS2 (ribosomal protein S2)
- ATP5F1E (ATP synthase F1 subunit epsilon)
- MYL12B (myosin light chain 12B)
- RPL32 (ribosomal protein L32)
- EIF1 (eukaryotic translation initiation factor 1)
- RPL18 (ribosomal protein L18)
- YBX1 (Y-box binding protein 1)
- ISG15 (ISG15 ubiquitin like modifier)
- LDHB (lactate dehydrogenase B)
- S100A10 (S100 calcium binding protein A10)
- LUC7L3 (LUC7 like 3 pre-mRNA splicing factor)
- RPL36A (ribosomal protein L36a)
- GOLGA4 (golgin A4)
- COX4I1 (cytochrome c oxidase subunit 4I1)
- PDIA3 (protein disulfide isomerase family A member 3)
- DEK (DEK proto-oncogene)
- HLA-B (major histocompatibility complex, class I, B)

Gene set: Imiquimod (hydrochloride)_C-33 A
Imiquimod (hydrochloride) perturbation in C-33 A cell line (Tahoe Therapeutics)
